Tcfap2c (DataSet_11_158)
Mus musculus, KnockTF

Method: differential expression after knockdown or knockout of a transcription factor or cofactor; direction is not given

Most changed genes, in the source's order (200):
Rhox6, Rhox9, BC048679, Chdh, Cbr3, Rhox5, Dppa3, H2-T13, Zic2, Stmn2, Calcoco2, Pygl, Slc6a15, Eras, Plcd1, Rbm46, Cpeb1, Coxfa4l3, Dner, Dnmt3l, Kctd15, Klhl13, Slc7a9, Slc40a1, Rnf182,
Gli2, Rgcc, Gm9, Hey1, Clmb, Hck, Pth1r, Trh, Gstk1, Rassf5, Dmrt1, Slc30a2, Glis3, Gcm1, Zic5, Crispld2, Plce1, Nefl, Cerk, Rps6kl1, Tenm4, Gli1, Sox15, Sptbn2, Shisa2,
Fgfbp1, Efcab10, Mkx, Gbx2, Trps1, Myo1f, Spa17, Crip1, Ca2, Ctxn3, F2rl1, Fam221a, Prkch, Slco4c1, S100a6, Rimbp2, Stk31, Coch, Ccnd1, Lnx1, Aif1l, Fam81a, Cdhr1, Mpped2, Gjb3,
Klf4, Plin3, Zfp423, Cldn5, Sfrp1, Prps1, Akr1b8, Fgf15, Lama1, Pmel, Grtp1, Lcp1, Aurkc, Smarca1, Lzts1, Ca4, Tcfl5, Foxp1, Tes, Ralgds, Armcx1, Gng12, Ak4, Pdlim4, Accsl,
Ampd3, Mep1b, Hmgn5, Ptges2, Serpinb6c, Nuak1, Cxcr4, Ly6a, Enox1, Grb10, Ehhadh, Actn2, Gfpt2, Bcap29, Lpar4, Lonrf1, Mcf2, Slc7a3, Phf13, Gpc4, Efna1, Ttc28, Ebf1, Plbd1, Hk1,
Actn3, Has3, Ckb, Gca, Pcolce, Plcd3, Ankrd35, Rims1, Upp1, Slc35d3, Hsd17b14, Fez1, Enpp4, Pcgf5, Gpx7, Nfkbiz, Iqgap2, Fgf4, Urgcp, Crip2, Sema4a, Hsdl1, Rtkn, Slco4a1, Stag3,
Ceacam10, 4930526L06Rik, Ctsw, Vegfc, Anapc10, Ly75, Pla2g4e, Cth, Galk1, Cited2, Gstt2, Atp8b1, Mapk13, Prune2, Nuak2, Atg16l2, Fgf17, Gbp3, Ier3, Sfrp2, Gstm3, Tstd1, Syde2, Gm11627, Cass4,
Armcx4, Klf9, S100a10, Slc25a20, Gch1, Cd276, Arhgap8, Kit, Parp12, Slc5a10, St6galnac2, Prps2, Irak3, Ca12, 1700042O10Rik, AU015836, Chd7, Nr0b1, Crmp1, Chpt1, Tek, Serpine2, Sfmbt2, Celf4, Zfp36l1
